# CRCGN010_HEPG2_24H:D09

Organism: Homo sapiens
Source: Harmonizome dataset Carcinogenome Chemical Perturbation Carcinogenicity Signatures
Set type: small molecule perturbation
Association: gene-small molecule perturbation associations by differential expression of gene following small molecule perturbation
Measurement: gene expression by L1000 assay

n-nitrosodiethanolamine 9.85 um perturbation at 24 h in HEPG2 (Carcinogenome)

Increased expression (149):
- MAP7 (microtubule associated protein 7)
- CXCL2 (C-X-C motif chemokine ligand 2)
- KCNK1 (potassium two pore domain channel subfamily K member 1)
- LCN2 (lipocalin 2)
- MLLT11 (MLLT11 transcription factor 7 cofactor)
- DNAJB2 (DnaJ heat shock protein family (Hsp40) member B2)
- OXCT1 (3-oxoacid CoA-transferase 1)
- GSTZ1 (glutathione S-transferase zeta 1)
- CHN1 (chimerin 1)
- CRTAP (cartilage associated protein)
- SLC25A13 (solute carrier family 25 member 13)
- HOXA10 (homeobox A10)
- EDN1 (endothelin 1)
- SLC27A3 (solute carrier family 27 member 3)
- NOTCH1 (notch receptor 1)
- CCNA1 (cyclin A1)
- DHDDS (dehydrodolichyl diphosphate synthase subunit)
- FZD7 (frizzled class receptor 7)
- IKBKE (inhibitor of nuclear factor kappa B kinase subunit epsilon)
- KIFBP (kinesin family binding protein)
- INSIG1 (insulin induced gene 1)
- PEX11A (peroxisomal biogenesis factor 11 alpha)
- LPAR2 (lysophosphatidic acid receptor 2)
- INPP4B (inositol polyphosphate-4-phosphatase type II B)
- STAP2 (signal transducing adaptor family member 2)
- GPER1 (G protein-coupled estrogen receptor 1)
- ADGRE5 (adhesion G protein-coupled receptor E5)
- TRAM2 (translocation associated membrane protein 2)
- PPP1R13B (protein phosphatase 1 regulatory subunit 13B)
- PARP1 (poly(ADP-ribose) polymerase 1)
- SYNE2 (spectrin repeat containing nuclear envelope protein 2)
- ABCC5 (ATP binding cassette subfamily C member 5)
- CDK6 (cyclin dependent kinase 6)
- NPIPB6 (nuclear pore complex interacting protein family member B6)
- GATA3 (GATA binding protein 3)
- MAMLD1 (mastermind like domain containing 1)
- MYLK (myosin light chain kinase)
- DYRK3 (dual specificity tyrosine phosphorylation regulated kinase 3)
- EVL (Enah/Vasp-like)
- LOXL1 (lysyl oxidase like 1)
- VGLL4 (vestigial like family member 4)
- TIAM1 (TIAM Rac1 associated GEF 1)
- NOL3 (nucleolar protein 3)
- PRR15L (proline rich 15 like)
- GRIN2C (glutamate ionotropic receptor NMDA type subunit 2C)
- PLS1 (plastin 1)
- PRKCH (protein kinase C eta)
- ANKRD10 (ankyrin repeat domain 10)
- GPN2 (GPN-loop GTPase 2)
- KDM5A (lysine demethylase 5A)
- EAPP (E2F associated phosphoprotein)
- RASA4B (RAS p21 protein activator 4B)
- FPGS (folylpolyglutamate synthase)
- PLSCR3 (phospholipid scramblase 3)
- BAHCC1 (BAH domain and coiled-coil containing 1)
- CST5 (cystatin D)
- EDNRA (endothelin receptor type A)
- DYNLT3 (dynein light chain Tctex-type 3)
- RPL39L (ribosomal protein L39 like)
- LOC128966597 (MAL-like protein)
- CTSL (cathepsin L)
- NUDT9 (nudix hydrolase 9)
- RELB (RELB proto-oncogene, NF-kB subunit)
- TPD52L2 (TPD52 like 2)
- GGTLC1 (gamma-glutamyltransferase light chain 1)
- MTM1 (myotubularin 1)
- TRANK1 (tetratricopeptide repeat and ankyrin repeat containing 1)
- MCTP2 (multiple C2 and transmembrane domain containing 2)
- CD96 (CD96 molecule)
- CLPX (caseinolytic mitochondrial matrix peptidase chaperone subunit X)
- E2F2 (E2F transcription factor 2)
- USB1 (U6 snRNA biogenesis phosphodiesterase 1)
- SNX7 (sorting nexin 7)
- MMP3 (matrix metallopeptidase 3)
- LPCAT1 (lysophosphatidylcholine acyltransferase 1)
- HLA-DMA (major histocompatibility complex, class II, DM alpha)
- TMEM120B (transmembrane protein 120B)
- SLC31A2 (solute carrier family 31 member 2)
- PLSCR1 (phospholipid scramblase 1)
- KCND1 (potassium voltage-gated channel subfamily D member 1)
- CYCS (cytochrome c, somatic)
- PDLIM1 (PDZ and LIM domain 1)
- ADRB2 (adrenoceptor beta 2)
- GRWD1 (glutamate rich WD repeat containing 1)
- CA7 (carbonic anhydrase 7)
- TEX10 (testis expressed 10)
- RBM15B (RNA binding motif protein 15B)
- PARP16 (poly(ADP-ribose) polymerase family member 16)
- NR3C1 (nuclear receptor subfamily 3 group C member 1)
- COPS7A (COP9 signalosome subunit 7A)
- TARP (TCR gamma alternate reading frame protein)
- POLR2K (RNA polymerase II, I and III subunit K)
- TBP (TATA-box binding protein)
- GNLY (granulysin)
- XYLT2 (xylosyltransferase 2)
- KCNJ6 (potassium inwardly rectifying channel subfamily J member 6)
- GARRE1 (granule associated Rac and RHOG effector 1)
- TRIM66 (tripartite motif containing 66)
- TDP1 (tyrosyl-DNA phosphodiesterase 1)
- RCBTB2 (RCC1 and BTB domain containing protein 2)
- SMPDL3B (sphingomyelin phosphodiesterase acid like 3B)
- HTN3 (histatin 3)
- LDAF1 (lipid droplet assembly factor 1)
- ZFYVE21 (zinc finger FYVE-type containing 21)
- DNAJC15 (DnaJ heat shock protein family (Hsp40) member C15)
- SH3D19 (SH3 domain containing 19)
- ZBTB24 (zinc finger and BTB domain containing 24)
- IL2RG (interleukin 2 receptor subunit gamma)
- PARP11 (poly(ADP-ribose) polymerase family member 11)
- OSR2 (odd-skipped related transciption factor 2)
- CD38 (CD38 molecule)
- ARHGAP5 (Rho GTPase activating protein 5)
- RBM12B (RNA binding motif protein 12B)
- ZBTB25 (zinc finger and BTB domain containing 25)
- LOC100652777 (group 10 secretory phospholipase A2)
- CAPN1 (calpain 1)
- ACTL7B (actin like 7B)
- DRD4 (dopamine receptor D4)
- ADCYAP1 (adenylate cyclase activating polypeptide 1)
- PAX9 (paired box 9)
- COL13A1 (collagen type XIII alpha 1 chain)
- TRH (thyrotropin releasing hormone)
- RRS1 (regulator of ribosome synthesis 1)
- CACNA2D2 (calcium voltage-gated channel auxiliary subunit alpha2delta 2)
- KCNE4 (potassium voltage-gated channel subfamily E regulatory subunit 4)
- KLF2 (KLF transcription factor 2)
- RASSF1 (Ras association domain family member 1)
- TBPL1 (TATA-box binding protein like 1)
- PVRIG (PVR related immunoglobulin domain containing)
- LOC124900275 (extensin-like)
- CD7 (CD7 molecule)
- TBX21 (T-box transcription factor 21)
- SMR3B (submaxillary gland androgen regulated protein 3B)
- TWIST1 (twist family bHLH transcription factor 1)
- S100PBP (S100P binding protein)
- GNA14 (G protein subunit alpha 14)
- NR4A1 (nuclear receptor subfamily 4 group A member 1)
- ARL2BP (ARF like GTPase 2 binding protein)
- OXCT2 (3-oxoacid CoA-transferase 2)
- TBL1Y (transducin beta like 1 Y-linked)
- PRMT7 (protein arginine methyltransferase 7)
- PEX13 (peroxisomal biogenesis factor 13)
- HLA-DRA (major histocompatibility complex, class II, DR alpha)
- PSG6 (pregnancy specific beta-1-glycoprotein 6)
- TCIM (transcriptional and immune response regulator)
- SPAG1 (sperm associated antigen 1)
- KCNJ9 (potassium inwardly rectifying channel subfamily J member 9)
- COL6A3 (collagen type VI alpha 3 chain)
- IL3RA (interleukin 3 receptor subunit alpha)

Decreased expression (94):
KDM3A NGRN GTPBP8 PCNA IARS2 TMEM109 HERPUD1 CAB39 YME1L1 TCTN1 LOC124907782 TSEN2 GNAS TLCD3A TRIB3 TLE1 CDC20 PUF60 ZMIZ1 EIF5 ATP6V1D MRPS2 UBE3C ADI1 CHIC2
NRIP1 VAT1 OXA1L CCNB1 NUP93 GOLT1B SLC5A6 DNAJA3 DNTTIP2 SLC7A5 ZDHHC6 CCDC86 DNM1L SCRIB RNF167 ITGB1BP1 CTNND1 CHMP4B MVP ERBB2 CDKN1B CLNS1A NXT1 PLK1 HACD3
FBXL12 LAP3 TOPBP1 FABP5 MKKS CDC25B ZNF580 LRRC2 EIPR1 CHCHD2 CD58 RIOX2 NRDC TLR4 KBTBD2 NOL11 ALDH9A1 NES GTF2IRD1 NOP56 TGFB3 MYL12B MYL9 ADORA2B HPCAL1
TOMM70 PRKCD MTA1 MAPK13 GABARAP MRPL58 MAP4K4 HNRNPF RPS5 PLAT YTHDF1 FIS1 TRIM44 ARID5B NCOA6 SPCS1 PRPF19 PDZD2 TIMM10
